Organism: Homo sapiens
Source: Harmonizome dataset Tahoe Therapeutics Tahoe 100M Perturbation Atlas
Set type: drug perturbation
Association: gene-drug perturbation associations by differential expression of gene following drug perturbation
Measurement: gene expression by RNA-seq

Increased expression (100):
- SLC2A3 (solute carrier family 2 member 3)
- HSP90AB1 (heat shock protein 90 alpha family class B member 1)
- AREG (amphiregulin)
- VIM (vimentin)
- ERRFI1 (ERBB receptor feedback inhibitor 1)
- SCD (stearoyl-CoA desaturase)
- ANXA1 (annexin A1)
- HNRNPA2B1 (heterogeneous nuclear ribonucleoprotein A2/B1)
- HNRNPU (heterogeneous nuclear ribonucleoprotein U)
- HSP90B1 (heat shock protein 90 beta family member 1)
- PTGES3 (prostaglandin E synthase 3)
- HNRNPA1 (heterogeneous nuclear ribonucleoprotein A1)
- CALR (calreticulin)
- NPM1 (nucleophosmin 1)
- KDM3A (lysine demethylase 3A)
- PABPC1 (poly(A) binding protein cytoplasmic 1)
- ASPH (aspartate beta-hydroxylase)
- CUBN (cubilin)
- HSPA8 (heat shock protein family A (Hsp70) member 8)
- PSMD2 (proteasome 26S subunit ubiquitin receptor, non-ATPase 2)
- XPO1 (exportin 1)
- DYNC1H1 (dynein cytoplasmic 1 heavy chain 1)
- EIF4B (eukaryotic translation initiation factor 4B)
- SERPINB2 (serpin family B member 2)
- EEF2 (eukaryotic translation elongation factor 2)
- EIF4G1 (eukaryotic translation initiation factor 4 gamma 1)
- TPM3 (tropomyosin 3)
- SPTBN1 (spectrin beta, non-erythrocytic 1)
- ERO1A (endoplasmic reticulum oxidoreductase 1 alpha)
- CANX (calnexin)
- NAP1L1 (nucleosome assembly protein 1 like 1)
- EGLN1 (egl-9 family hypoxia inducible factor 1)
- PGK1 (phosphoglycerate kinase 1)
- ALDH1A1 (aldehyde dehydrogenase 1 family member A1)
- APP (amyloid beta precursor protein)
- EIF4A2 (eukaryotic translation initiation factor 4A2)
- TPI1 (triosephosphate isomerase 1)
- CALM2 (calmodulin 2)
- PDK4 (pyruvate dehydrogenase kinase 4)
- ITGB1 (integrin subunit beta 1)
- KIF5B (kinesin family member 5B)
- HNRNPUL2 (heterogeneous nuclear ribonucleoprotein U like 2)
- RNF213 (ring finger protein 213)
- H1-0 (H1.0 linker histone)
- ENO1 (enolase 1)
- RRM2 (ribonucleotide reductase regulatory subunit M2)
- CSNK1A1 (casein kinase 1 alpha 1)
- GCG (glucagon)
- HUWE1 (HECT, UBA and WWE domain containing E3 ubiquitin protein ligase 1)
- DNAJC5 (DnaJ heat shock protein family (Hsp40) member C5)
- PCBP2 (poly(rC) binding protein 2)
- YWHAE (tyrosine 3-monooxygenase/tryptophan 5-monooxygenase activation protein epsilon)
- HNRNPK (heterogeneous nuclear ribonucleoprotein K)
- MKI67 (marker of proliferation Ki-67)
- TOP2A (DNA topoisomerase II alpha)
- SF3B2 (splicing factor 3b subunit 2)
- TAF15 (TATA-box binding protein associated factor 15)
- AHNAK (AHNAK nucleoprotein)
- PPP6R3 (protein phosphatase 6 regulatory subunit 3)
- UBC (ubiquitin C)
- NCAPD2 (non-SMC condensin I complex subunit D2)
- HNRNPH1 (heterogeneous nuclear ribonucleoprotein H1)
- RSL1D1 (ribosomal L1 domain containing 1)
- YEATS2 (YEATS domain containing 2)
- DDX3X (DEAD-box helicase 3 X-linked)
- SPATS2 (spermatogenesis associated serine rich 2)
- GPR15 (G protein-coupled receptor 15)
- P4HA1 (prolyl 4-hydroxylase subunit alpha 1)
- ARRDC3 (arrestin domain containing 3)
- TPX2 (TPX2 microtubule nucleation factor)
- MYL6 (myosin light chain 6)
- EIF4A1 (eukaryotic translation initiation factor 4A1)
- FKBP4 (FKBP prolyl isomerase 4)
- FXR1 (FMR1 autosomal homolog 1)
- PPP1CB (protein phosphatase 1 catalytic subunit beta)
- PLEC (plectin)
- IL6ST (interleukin 6 cytokine family signal transducer)
- NOLC1 (nucleolar and coiled-body phosphoprotein 1)
- ACLY (ATP citrate lyase)
- GFPT1 (glutamine--fructose-6-phosphate transaminase 1)
- HSPA5 (heat shock protein family A (Hsp70) member 5)
- CCDC47 (coiled-coil domain containing 47)
- ZNF217 (zinc finger protein 217)
- HNRNPA3 (heterogeneous nuclear ribonucleoprotein A3)
- SPAG9 (sperm associated antigen 9)
- XPOT (exportin for tRNA)
- HNRNPD (heterogeneous nuclear ribonucleoprotein D)
- EPRS1 (glutamyl-prolyl-tRNA synthetase 1)
- SERINC1 (serine incorporator 1)
- PDIA4 (protein disulfide isomerase family A member 4)
- RERE (arginine-glutamic acid dipeptide repeats)
- UBQLN1 (ubiquilin 1)
- HSPH1 (heat shock protein family H (Hsp110) member 1)
- PDIA6 (protein disulfide isomerase family A member 6)
- AGAP1 (ArfGAP with GTPase domain, ankyrin repeat and PH domain 1)
- HMGB2 (high mobility group box 2)
- HSPD1 (heat shock protein family D (Hsp60) member 1)
- EZR (ezrin)
- HDLBP (high density lipoprotein binding protein)
- FAT1 (FAT atypical cadherin 1)

Decreased expression (100):
SEMA3A, GAPDH, TMSB10, SMURF2, NLGN1, PDE4D, RPL23, RPS6, SEMA3C, FTL, ANKRD12, RPS12, RPLP2, RPL35A, EGR1, PFN1, RPS8, RPL37A, RPS19, TENM3, PCDH7, ZNF804A, CNRIP1, RPL9, CELF2,
NCEH1, ERBIN, HMGA2, RTN4, RPL12, EDARADD, TSC22D2, ZSWIM6, SLC7A11, RPL36, MARCHF4, RPL26, DCBLD2, RPLP1, RPL34, RPL17-C18orf32, BRD4, MMP12, PSMA7, RPL28, PHLDA1, ANKRD28, RPL37, CCDC88A, JMJD1C,
RPS13, MAP1B, ANKUB1, EIF4G3, RACK1, DTNA, DPYD, RASAL2, NF1, RPL19, MSRB3, RAB7A, RAP1B, TAX1BP1, RPS27, RPL11, TEAD1, PRR16, SEC62, CCN2, GARS1, RPS20, HSPB1, RPS16, THOC2,
RPS29, POTEF, CALD1, CDH12, SEC22A, LATS2, CAMK2D, RPL10A, BCHE, PHF14, ROCK2, NFE2L2, RPL31, SRSF11, SPRED2, NABP1, DLC1, RPS5, RPS24, LRRTM4, EIF5B, RPS2, GGNBP2, FBXL17, PUM1

Gene set: Carbamazepine_A-427
Carbamazepine perturbation in A-427 cell line (Tahoe Therapeutics)
